# NKX25 SHRNA H1 HUMAN GSE69618 DAY2 RNASEQ

Organism: Homo sapiens
Source: Enrichr library TF Perturbations Followed by Expression
Set type: genes differentially expressed after knockdown, knockout, mutation or overexpression of the named gene
Resource: http://www.ncbi.nlm.nih.gov/geo/

Up-regulated or higher (541):
H2AC12, PMAIP1, CAP1, VCP, FEM1B, PSMA2, LRRC75A, RPL19, SCAF11, PCDH10, HMGB1, H3C13, IMPDH2, ZNF24, EIF4B, HSPA8, CPNE3, PRDX1, EEF1G, MIB1, HNRNPUL1, ENO1, RIMBP3C, LRPPRC, GNAI2,
RPL21, NDUFA13, TRAM1, RPS6, CCT2, WDR6, ARPP19, LARP7, CCNB1IP1, ADH5, H1-2, H4C14, MARCKSL1, RPS10, UBC, H2BC7, HSPA4, EIF4E, H2AC7, LYPLA1, PPP1CC, FERMT2, FKBP8, KPNA6, EOMES,
NUP50, TCP1, RPL18, H3C3, MTCH1, RAB10, CCT3, HMGN1, NRBP1, TUBB2B, RPL18A, HNRNPF, SMAD4, NDUFS5, TMEM123, CSDE1, FGF4, PPP2R1A, SERBP1, TBL1XR1, MDH1, RPLP0, SLC16A1, BUB1, LIN28A,
CLTC, H3C2, LHX1, H2BC18, SLC2A3, EIF3L, FTH1, PAFAH1B2, PTBP3, ENAH, RGPD5, MDK, SSR4, SKIL, PDIA6, CCNB1, STK25, PTPN11, RPL39, TCEA1P2, RPS15A, BSG, FSCN1, RPSA, MAPK9,
RPL11, CYP1B1, IVNS1ABP, SFRP1, PHB2, UQCRC1, IFITM2, SND1, SRSF2, RACK1, SERPINE2, AP2M1, SSRP1, CLDN6, TUBB2A, ARL2, RPL6, MT-CO3, TMSB4X, H3C6, GAL, CLTA, PPP1CB, DDB1, H4C11,
PSMB4, RPS17, CD63, GNB1, PPP1CA, RPS3A, RBBP4, PDIA4, SET, PLCG2, SRSF9, PEBP1, NUDT21, CNN2, RPS2, RPL29, S100A9, H3C10, MAD2L2, RPS13, SZRD1, BNIP3, UBL3, PHB1, CLIC1,
H4C6, EIF3E, MOB1A, RPL37A, MATR3, ZDHHC2, PSMB5, IFITM1, SUMO2, APLP2, IPO7, ZNF254, RPS5, H2AC11, CCND2, BEX3, CSE1L, RPL38, CD46, P4HB, H2AC14, SPRY4, SERF2, NONO, RPL5,
TPM3, APOE, PHACTR2, ZIC3, MTRNR2L11, MID1IP1, YBX1, COX7C, H3C7, KRT8, NIPSNAP1, GPX4, RPLP2, CTNNB1, TMPO, TM9SF2, GSTP1, COX8A, FDFT1, RAD23B, CNTNAP2, ST13, YWHAQ, COXFA4, SLC39A8,
APH1A, PRMT1, H2BC8, FZD9, ATP5F1A, EEF2, SFPQ, RSL24D1, CBR1, SEPTIN9, RPL36AL, DDX5, ATP13A3, RPL37, DEK, ETNK1, MTRNR2L10, CNN3, MSI2, NR6A1, CTBP2, CRABP1, RPL31, PJA2, PGAM4,
NPM1, FGF17, NUCKS1, CDC42, ZNF91, TUBB4B, XRN2, PPIA, CCT7, RPL35A, H2BC9, CRIPTO, COPE, NARS1, H2BC14, H2BC4, RBMX, SURF4, CCT4, COPG1, SALL2, PTMA, CCT5, RPS23, HSBP1,
PRDX5, ATP6V1G1, IDH1, HINT3, UBA1, ACTG1, ILF2, LSM4, EEF1B2, SHISA2, H2BC11, RPS15, C3CER1, ACTN4, DICER1, PLLP, TUBA1A, PABPC1, RPS7, COX5B, SUB1, CCT8, EEF1D, FSTL1, TUBA1C,
XRCC5, SEPHS1, SULF2, DKK4, ALDOA, RPL7A, TUBA1B, WDR1, FLNA, CMTM6, DOCK1, RPS3, HLA-A, ARL6IP1, UBA52, PPP1R3B, H1-3, COPZ1, RPS21, RO60, GAPDH, CFL1, PCSK5, TPM4, SMN1,
PRKAR1A, ELL2, DDX17, HINT1, HACD3, SELENOW, HDGF, HMGA1, AKR1A1, CLIC4, H3C15, CALR, ATF4, ANXA5, RPL3, CRABP2, TGFBR1, UBB, WDFY1, RPL34, ELOB, ZNF354B, SERP1, H3C1, RPL23A,
SF3B1, H3C11, RPL12, RPL4, NME2, AP1S2, KPNB1, RPS29, EIF2S3, EIF5A, RPL7, RPS11, RPL26, ACTB, TRIP12, CCNI, STARD7, EZR, RPL10A, BIRC6, MTRNR2L6, RCC2, RPL35, RPL17, PTTG1,
ARL5B, RPL23, EEF1A1, HSP90AB1, NCOA4, APEH, RPL32, EIF3F, RPS4Y1, TOMM7, HSPD1, RPS9, CHRD, CD24, RPL27A, NUP133, DHCR24, GTF2IP1, OSBPL8, SLC25A3, POU5F1, H2BC12, ATP5F1B, H2AC6, SERPINB9,
IGF2BP1, H1-4, HMGB2, TIA1, RPS24, RPS28, SRSF10, RPS27A, VDAC2, DYNLL1, MYL12B, SINHCAF, H3-3B, H2BC5, EIF6, GDI2, COPB1, H3C14, RPN2, SRSF1, RPS18, PPEF2, RPS19, BCLAF1, CRELD2,
TPI1, CS, SMARCA5, ZNF43, PANK3, RPL13A, COX6A1, TRIM28, PTK7, MYL6, HMGA2, SMARCE1, TXNDC5, DUSP6, RPS20, RPL28, RPL14, EIF4H, SPCS3, TMSB10, TNPO1, EIF3K, H4C5, H3C8, STAG2,
H4C4, CCNG1, TALDO1, PRDX3, BAG6, CANX, H2AC20, RPS27, RCN2, RPS25, H2BC10, MAN2A1, GNAS, CAND1, RPS8, NACA, MTRNR2L1, SP3, NCKAP1, KLHDC3, BTBD9, MSH2, OTX2, OAZ1, HDLBP,
ADAR, MIXL1, CALM1, CSNK1A1, UBE2D3, RAN, YWHAZ, USP22, XRCC6, ACLY, PKM, H1-5, FTL, TGIF1, TPT1, GSTO1, RPL41, ATP5MC2, GSC, CNBP, RAD21, RPL9P8, RPL23AP42, GPX1, TMED7,
ZFR, CAPRIN1, CALM2, RPS14, LAPTM4B, RPL8, UBE2S, EIF3D, ZFHX3, H2BC17, SPINT2, PRDX2, EIF4A1, PFN1, CCT6A, HNRNPR, TMEM106B, H2AC18, BZW1, UQCRH, FAU, EPHA1, RPL36, TUBB3, LDHB,
MACROH2A1, SLC25A6, NRSN1, TMED2, NODAL, CALM3, H3C12, CYP26A1, CPSF6, SEPTIN6, PLS3, CD47, EIF4EBP2, TSC22D1, AHCY, SLC25A5, H2AC17, PTPRG, H4C3, ITGB1, SNRPB, TLE5, HNRNPDL, ENC1, DHX15,
RHOA, RAB11A, SNRPN, RPL30, GABRB3, RPL15, IPO5, H2AC8, IGFBP2, RPS4X, RPL27, HNRNPC, RPN1, H3-3A, PRKD3, GLO1

Down-regulated or lower (59):
ADAMTSL3, ANKRD30BL, ASTN2, BLOC1S6, BLTP3A, CFAP54, CSKMT, CYSLTR1, EIF4A2, FRK, FSIP2, FTO, HLA-DQA1, HLA-V, HNRNPA1, HNRNPH3, HSP90AA1, KIAA1328, L1TD1, LDHA, LRRK1, MICA, MIPOL1, MORC4, MT-ATP8,
MT-CO1, MT-CO2, MT-ND1, MT-ND2, MT-ND3, MT-ND4, MT-ND4L, MT-ND5, MTRNR2L12, MTRNR2L4, MTRNR2L8, NAP1L1, NEDD4, NUCLEOLIN, PTCH2, RGPD6, RPL22, RPL9, RPS16, SACK1A, SIAE, SMG1P3, SOD2, SRRM2, TAF1D,
TBC1D8B, TMEM107, TMEM45A, TRPS1, TTI2, WDPCP, WDR74, ZNF638, ZNF75A

Study: GSE69618
